Organism: Homo sapiens
Source: Enrichr library LINCS L1000 Chem Pert
Set type: genes differentially expressed after treatment with a drug or compound
Resource: https://clue.io/

Up-regulated or higher (100):
ATP5F1D, ENDOU, KAT8, DIMT1, LDLRAP1, DNMT1, KLHL20, AKR1C1, RELB, PPIA, SEC63, IFRD1, MPZL1, PPP1R14B, EIF4B, PRR14, POU5F1B, WASHC3, ATP6V0A1, IKZF5, RPAP1, MAP2K2, RPA2, IGKC, FAM234B,
NR2E3, CCDC30, NPHP4, ZWINT, MIS18A, NBR1, IGFBP1, BTF3P11, NOC2L, PPFIBP2, SFRP1, CTNNAL1, NPBWR2, IPO7, STX1A, IMPDH1, IL22RA1, NAV2, NTRK2, CDC14A, IL17RC, MT1G, NPTN, RGS9, DCAF11,
TSKU, YRDC, IGHM, USP15, NCAPD2, MYCBP2, ACIN1, CES2, DTNA, DTX2, MBNL1, PRR16, NPR1, LSM14A, CYCS, NRXN3, KRT34, DNTTIP2, ADARB1, ITSN1, BIRC3, INTS9, KCNK5, PHKA1, HAVCR1,
MTMR7, FSD1, IFNW1, ZXDB, GABPB1, P2RY2, TBC1D1, KLHL26, DLGAP4, IDS, HMOX1, FOXM1, RETSAT, MEIS3P1, ABI2, CAPG, ACSF2, BIRC5, BLTP1, NCR3, H2BC8, TMEM132A, KIF22, IGHMBP2, TMEM161A

Down-regulated or lower (71):
CACNB2, AFM, BMP10, ALAS1, ERBB3, DEXI, AFF1, DAXX, APOC4, ADM, TBC1D31, ZNF287, KCNJ5, HCG4B, ARHGAP15, CYP2A7, CALCRL, ETS2, FBRS, CD6, CCDC92, ZNF862, ASGR2, CIB2, ATP9A,
CDK2, UFM1, TBP, OXA1L, GCAT, CDK10, BCAT2, PPP1R17, DRAP1, DYNLL1, ABL1, CDKN2A, ADAMTS2, AKR1C1, ATPAF2, EPB41L1, FAM163A, CRYZ, ASGR1, DOK4, FYN, ADGRB3, TMEM255A, DENND3, VEGFD,
CLEC4M, NXT1, CHAT, BCAP29, CA5BP1, ZSCAN12, PIK3C2B, FUT9, CHKA, TNFRSF4, GSDME, ADCY2, HDGFL3, C9, BAHD1, ADGRB1, FN1, ACRV1, CHRNA6, ECEL1, NHLRC2

Gene set: CPC006 SKMEL28 6H-y27632-4.0
